# SIPA1L2

Organism: Homo sapiens
Source: Harmonizome dataset CM4AI KOLF21J CRISPRi Gene Perturbation Atlas
Set type: gene perturbation
Association: gene-gene perturbation associations by differential expression of gene A following perturbation of gene B
Measurement: gene expression by RNA-seq

signal-induced proliferation-associated 1 like 2.  (NCBI Entrez Gene Database, 57568)

Increased expression (310):
P2RY2, EGFL6, TTC21A, CD160, PITPNM3, SLC35G5, HGD, TMEM151A, CDNF, HES3, SYNPO2L, RIMBP2, ERN2, PPP1R1B, APLF, JUNB, CD1D, CELF6, LOX, KHDRBS3, CST11, INHBE, MYO7A, LRRD1, CEMP1,
FMNL1, SLC5A7, AP5S1, NPPB, ACTG2, IGFL3, RAI2, FRMD1, GJB2, LBX2, SLC37A2, DIO1, BMP3, MYO16, PGBD4, RAC2, ATG4A, ATP1A4, ITIH6, THEMIS, NMUR1, SPON2, RTP1, HIPK4, S100A2,
PHYHIPL, MUC5B, TCL1B, MSC, KCNMB1, GPR26, SPRR1B, CXCL2, ARSI, TPSD1, BSX, KCNIP3, PARP10, UMODL1, KCNE1, HES2, CATSPERQ, RTRAF, NSD3, RIPOR1, HAO2, OTOA, ZNF524, GPR35, SIM1,
UNC5CL, RHCE, BCAN, STMN4, C9orf43, TAF9B, H4C1, TMEM275, CCN5, STRIT1, LOC107985101, CIMAP3, PNMA8C, LOC124903233, CFAP90, TENT5D, ITPRID1, DEFB131B, RTL5, PTGR3, CARMIL3, CFAP77, SPACA9, GIPR, TMEM196,
IDO2, COL6A3, FCGR2A, ACTA1, DSG1, TNFRSF18, NAGPA, TUBA3D, C1orf87, OAS3, SLC35D3, ACOT1, ACTRT3, TAS2R30, CXCL14, GGACT, GDF15, ZNF442, ZNF446, IMPG2, PRDM6, HNF1B, PXDC1, ARHGAP15, SAMD15,
C5, TACR2, OPLAH, OVOL1, CCR9, SH3TC2, RAET1G, CLCF1, CASS4, TIGD3, LRRIQ3, SCT, OAZ3, TMEM204, CPA2, CLEC4G, FAM209B, RSPH10B, ENTPD3, P2RY11, MUC16, SERPINA5, PLEKHN1, RNFT1, HSPA1L,
FAM222A, APOD, PCDHGB5, NACAD, NACA2, TCEA3, ERICH6, TGFA, OR56A4, OPRK1, CST6, SV2B, BTNL2, C11orf96, S100Z, IL11, NFATC1, BCL2A1, IGIP, NAT1, SERPINB4, PCDHAC1, AOC2, TBKBP1, TEX29,
PSMB9, GOLGA8M, DDIT3, TAGLN, GALNTL6, OR52N2, NBPF20, HPCA, CFAP126, ANKS4B, PDZRN4, SFRP5, ZEB1, LRRC19, CEL, LSMEM1, GFRAL, AGER, B4GALNT2, CDH17, TP63, PLAC1, INCA1, ITGAM, ALDH1L1,
CD38, DNAH6, EFEMP2, MMP12, KCTD4, ZNF408, MSANTD1, BTBD16, AMDHD1, CCDC83, ZNF404, FLNC, VPREB3, IRX1, PRCD, PSD4, RHOB, MYOZ1, SCTR, GRM1, ELL3, ACAN, HTR4, COL5A3, ITPKA,
LCP1, CMPK2, OR56B4, PADI2, NPB, PSORS1C1, MAPK11, PTPN7, TMEM154, MFNG, RAD17, ADAMTS4, DXO, PLPPR4, SLC35D1, ZSCAN31, PER2, IRF6, MAGEH1, BMF, UBE2D1, EIF1B, SPATA12, MAP7D2, CFL1,
PIM3, HSPA8, RALGAPA1, SET, DDX27, SSRP1, DDT, WSB1, NPLOC4, CCDC91, MFN1, MCMBP, ACTG1, CHGB, ENG, CDK5R1, CCDC160, SOCS3, KLHL26, WDSUB1, CTSD, GTF3C6, ARVCF, PSMB4, SSB,
SH3BP1, RPS7, TPM2, TOMM7, VASP, KCTD5, SMCO2, RPS16, TOMM20, RBFOX2, NUP54, HSPBAP1, SELENOS, NAE1, MACC1, MVB12A, RPP25, PRKCI, EPN1, ARHGAP45, PPP1R14B, RPL32, SAXO2, HPSE2, RALB,
HSPA4, DHX32, RPL35A, STIMATE, RPL22, ADAM12, UACA, WDR83, PABPN1, RAD54L

Decreased expression (133):
HPGD PDE10A SYTL3 SULT1C4 TAS2R4 SLC5A5 F13A1 ZNF212 DDX4 TCP11L2 CAV2 TRAPPC2B MAP2K5-DT ERICH5 FAM89B OPN1SW MMP14 TRAF3IP2 FOXO3B B3GALNT1 KLHDC8B BMP1 SLC23A1 BMP8B DDR2
TINCR NDST3 HELZ2 RAB9B GPRC5C RNF112 SLC13A5 DEPTOR F10 CCDC73 PDE1A OAF PLCL1 GLI4 C2 GDPD2 FLRT2 KLHDC7A SEMA4F MYH3 MELTF CFAP68 FOS SYNPO APBB3
PRRG4 C2CD4C LRFN1 PTPRE NUTM1 PRRG2 SLC14A2 CSRNP1 FLVCR2 FAM219B CLCN3 CDC42SE2 RNF122 RNF152 ZNF431 DCAF6 KLF15 DLGAP1 SPSB1 CACNB4 GRIK2 DBNDD1 ZCCHC4 KBTBD12 ZNF665
PCM1 DNAJA2 CYP20A1 PHTF2 ELAVL2 DTX3 ZNF76 KDM3B NDRG2 SYP PAOX CALCR NBPF26 WDR19 CRYM ZNF844 SYT13 NF1 PPP6R3 NRIP1 TMEM126A CLIP1 FA2H RCAN1 RRM2
ZIC3 ARMH3 ZNF528 SLC2A12 SSTR2 EMP3 ZMAT5 JMJD6 KDM4D ZNF57 HYAL1 GRM3 SCG5 AAAS PRDX4 MAP7D3 NASP TBP CANT1 ZSWIM8 KBTBD4 NPFFR2 CEP162 ZNF585B SRGAP2
XNDC1N SYT1 FN1 ZNF391 BMP7 DPEP3 RASA1 HEXB
